Cholecalciferol-8 mg/kg in CMC-Rat-Heart-5d
Rattus norvegicus, Enrichr library DrugMatrix

Set type: genes differentially expressed in rat or human cells and tissues after a compound
Resource: https://ntp.niehs.nih.gov/drugmatrix/

Up-regulated or higher (292):
Clic2, Capg, Rab8b, Mgp, Selenop, Zbtb7a, Cldnd1, Il6st, Cd47, Cdk19, Btg2, Secisbp2l, Tmed9, Nedd4, Scn7a, Txn1, Yme1l1, Vim, Lcn2, Penk, Nptxr, Itgb1, Qki, Rpl10, Eef1b2,
Trappc5, Junb, Maf, Kmt5a, Rgs2, Lgals3, Tob2, Pcmtd2, Hspa13, Rasa1, Ttn, Nt5e, Lilrb4, Rhoa, Utp3, Oas1k, Stat3, Cavin1, Cisd1, Srgn, Adipor2, Oxr1, Rgs5, Abi1, Lmod2,
Mxd4, Klf9, Eif3a, Hmga2, Ccl2, Cpne3, Spp1, Slpi, Rpl6, S100a4, C1qb, Tmed10, Rps8, Banf1, Popdc2, Aoc3, Pdk4, Ube2g1, Sgcb, Cd36, Lrp1, Vps51, Skap2, Fos, Rabl6,
Marcks, LOC498277, RT1-DMb, Ddx24, Rpsa, RGD1309362, Galnt2, Gnao1, Klf7, Lyz2, Rnf166, Plpp3, Nsa2, Rbp1, Slc25a4, Ybx1, Hspa8, Klf6, Canx, Add3, Gmfg, Cd53, Mgst1, Creg1, Txlnb,
Igfbp5, Rrad, Ints13, Tsn, Palm2akap2, Rtn4, Myo9b, Irf2bpl, Lman1, Ly86, Aif1, Fam162a, Psmd4, Rps11, Atp6v1a, Adora3, Pdlim5, Acsl1, Dcn, Ak3, Tmem263, Tmod3, Mgat3, Ube2b, Hnrnpa1,
Rpp14, Dram2, Kcnk3, Ccnt2, Arpc1b, Loxl2, Cisd2, Gpr21, Plac8, Bach1, Cfl1, C1qc, Tpm4, Fyttd1, Tacr1, Use1, Tyrobp, Nf1, Dnajc3, Rps19, Dusp7, Rps20, Etf1, Cotl1, Pnp,
Ctsl, Adamts1, RGD1561181, Tagln2, Usp18, Mtdh, Sertad2, Wbp1l, Atp6ap2, Apoe, Snw1, Cblb, Spon1, Desi2, LOC120101643, Magt1, Emc3, Pts, Psma4, Bmpr2, Postn, Npc2, Gbe1, Depp1, Ctss,
Lamp2, Pcolce, Slc25a30, Cryab, Rpl10a, Copz1, Laptm5, Sppl2a, Ppargc1a, Pde4b, Mef2a, Alcam, Csde1, Ccl6, Abcc1, RT1-Da, Rxrg, Timp2, Pdia3, Itm2c, Psma6, Psme2, Glul, Hadhb, Clu,
C17h6orf62-ps1, Npm1, Cdc50a, Atp2b1, Cxcl11, Cxxc5, Rpl23, Ddx6, Rnasel, Nap1l1, Zdhhc20, Rpl39, C1qa, Slc38a2, Gja1, Hspa5, Abra, Dst, Paics, C2, Pum1, Rps17, Unc93b1, Mylk3, G0s2,
Ccng1, Acta2, Irf7, Lgals3bp, Daam1, Pecr, Ccdc86, Tsc22d4, Map3k12, Med1, Glod5, Klf4, P4ha1, Gda, Egr1, Zfp36, Wipf1, Vamp5, Stt3b, Fitm2, Jun, Inhbe, Cd14, Mrpl18, Gpnmb,
Ppp3ca, Hip1, Ier2, Hdac5, Lsp1, Anxa1, Hrg, Prelid1, Mrpl45, Dapk1, Serping1, Nfib, Cebpd, Clec4a3, Baat, Tnc, Cdc42, Txnip, Cstb, Cacna2d1, Phlda1, Srrm2, Nlgn2, Pgap2, Zfp36l1,
Tor1aip1, Rock2, Camk2g, P4hb, Rcor1, Cdh13, Cpd, Rpl12, Cd63, Anp32a, Scn4a, Pdpk1, Tcf4, PMF31, Msl2, Usp2, Ldb3

Down-regulated or lower (307):
Acaa2 Acadl Acadm Acads Acot13 Acta1 Actn2 Adamtsl4 Adprhl1 Afg3l2 Agl Akr1b1 Akt1 Akt2 Alas1 Alas2 Alkbh3 Apoo Araf Arhgap21 Arid2 Arl6ip5 Atp1b1 Atp5f1a Atp5f1c
Atp5f1d Atp5mc1 Atp5mc2 Atp5mc3 Atp5mf Atp5pb Atp5po Babam2 Bckdk Bola3 Bsg Btbd1 C20h6orf136 Ca14 Calm2 Casq1 Cav1 Ccdc141 Cd74 Chchd3 Chpt1 Cidea Cisd3 Ckm Coa5
Col4a5 Col5a3 Copa Cops9 Coq10a Coq3 Coq7 Cox10 Cox14 Cox5a Cox6a2 Cox7a2l Cox7b Cox8b Cpt1b Cpt2 Crat Cs Csrp3 Ctbp1 Cuta Cycs Dcxr Dennd5a Dhrs11
Dhrs7c Dlat Dnaja2 Dnajc15 Doc2g Dsp Dusp3 Echs1 Eef2 Ehd2 Eln Fabp4 Fbxw5 Fermt2 Fhl2 Fth1 Fundc1 Gadd45a Gfm1 Gnb1 Gpx3 Grpel1 Guk1 Gypc Habp4
Hacd1 Hadh Hcfc1r1 Hfe Hhatl Hk1 Hrc Hsbp1 Hspb6 Hspb7 Hspb8 Hspe1 Ibsp Idh3g Immt Inha Inpp5a Iqsec2 Itgb1bp2 Jam2 Kdelr1 Kgd4 Kiaa1191 Kmt2b Lamb2
Lamtor1 Lamtor2 Ldha Ldhb Lmcd1 LOC685548 LOC690109 Lrpprc Ltbp4 Luc7l2 Macrod1 Maf1 Map1a Marchf6 Mavs Mcee Mcrip2 Mdh1 Mdh2 Mfge8 Mfn2 Micos10 Mif Mims1 Mlip
Mlycd Mmp15 Mpc1 Mpst Mrpl11 Mrpl16 Mrpl17 Mrpl28 Mrpl3 Mrpl41 Mrpl42 Mrps14 Mrps16 Mrps23 Mrps24 Mrps30 Mrps35 Mrps7 Mrps9 Msrb1 Mtus1 Mybpc3 Myh11 Myh9 Myl3
Nap1l4 Ndrg4 Ndufa10l1 Ndufa3 Ndufa5 Ndufaf3 Ndufaf8 Ndufb10 Ndufb5 Ndufb7 Ndufb8 Ndufs2 Ndufs7 Ndufv2 Nek7 Ngdn Nme2 Nnt Nploc4 Nrep Nudt3 Obscn Oxa1l Pabir1 Pcca
Pcsk6 Pde4dip Pdk1 Pdlim1 Pdlim3 Perp Pgam1 Pgk1 Phb2 Phldb1 Phospho1 Phpt1 Pklr Plcg1 Plec Pnpla2 Poglut3 Pole4 Ppfibp1 Ppif Ppp1cb Prdx2 Prph Psmb7 Psmd3
Ptgr2 Ptpn11 Pxmp2 Rab3a Rack1 Raly Rangrf Rbis Rbm39 Rcan2 RGD1561117 Rnf10 Rpl29 Rraga Rtl8a S100a1 Samm50 Scoc Scp2 Sdcbp Sdhb Sdhd Serf2 Sert1 Sh3bgr
Shank3 Sirt5 Slain2 Slc12a7 Slc25a3 Slc4a3 Sln Smad5 Smpd1 Smtn Snx3 Sorbs1 Sorbs2 Sox18 Sparc Sparcl1 Spink8 Sptbn1 Stard7 Sugp2 Tfrc Tigar Timm10 Timm21 Tle5
Tln1 Tmcc2 Tmem126a Tmem14c Tmem256 Tmem38a Tmem65 Tnni3 Tnni3k Tns1 Tpm1 Tpt1 Trak2 Trim35 Tspan12 Ttc1 Ucp2 Ugp2 Uqcc2 Uqcrc2 Uqcrh Urgcp Urod Vdac2 Vdac3
Vegfa Vegfb Vps29 Wdr13 Wdr83os Wsb2 Xirp1
